# IRX6 SIRNA MDAMB231 HUMAN GSE79586 RNASEQ DOWN

Organism: Homo sapiens
Source: ChEA3 benchmark signatures
Content: genes that go down after a single transcription factor is knocked out, knocked down or overexpressed (GEO study)

Genes (275):
ABLIM1, ACO1, ACTN4, ADAM9, ADAMTS12, ADAR, ADD3, ADGRF5, AGRN, AHNAK, AIDA, ALCAM, ANKRD1, ANLN, ANTXR1, ANXA2, ANXA3, ANXA8, APLP2, APP, ARCN1, ARHGAP29, ARHGEF12, ARNT2, ASPM,
ASXL1, ATAD2, ATP1A1, B2M, BAG1, BAG6, BLTP1, BMP4, BMPR2, BUB1, BUB3, C3, CALD1, CALM2, CALU, CAV1, CAVIN2, CCDC80, CCNB1, CCND1, CD44, CD46, CD55, CDC42BPA, CDC42EP3,
CDC50A, CEMIP, CENPF, CFB, CKAP5, CLDND1, CLSTN1, CMTM6, CNN3, COL12A1, COL8A1, COPB1, CREB3L2, CRIM1, CTDSPL, CTNNAL1, CTNNB1, CTSD, CTTN, CUL4B, CYBRD1, CYP1B1, DAB2IP, DAG1, DDX17,
DDX39B, DDX5, DEK, DHFR, DKK1, DPYD, DPYSL2, DST, EDIL3, EEF1A1, EEIG2, EFEMP1, EIF4A2, EIF4A3, ENO1, ENPP1, EXT1, FAM3C, FAT4, FLNB, FLOT1, FN1, FSTL1, FUS, FZD7,
GAS6, GDI1, GLS2, GNAS, GNG12, GPRC5A, GRN, GTF2I, H2AZ2, H6PD, HEG1, HLA-B, HLA-E, HMGB1, HMGN2, HNRNPH1, HP1BP3, HSP90AB1, HSP90B1, HSPG2, IDS, IFIT1, IFIT2, IFIT3, IGFBP7,
INPP4B, IQGAP1, IQGAP3, ITGAV, ITGB4, ITM2B, KIAA1217, KIF20A, KPNB1, KRT18, KRT7, L1CAM, LAMC1, LAMP2, LAPTM4A, LASP1, LIMA1, LIMCH1, LMAN1, LRPPRC, LRRC61, LY6E, MACF1, MAGED1, MAP4,
MAT2A, MATN2, MCM3, MCM4, MED12, MGST1, MKI67, MOB1A, MSH6, MT-ATP6, MT-CO1, MT-CO2, MT-CO3, MT-CYB, MT-ND1, MT-ND2, MT-ND4, MT-ND4L, MT-ND5, MTPN, MYH9, MYL12B, MYLK, MYOF, NAP1L1,
NASP, NBPF9, NEDD9, NEK7, NNMT, NONO, NPC2, NR2F2, NT5C2, NUMA1, OGA, OGFRL1, OGT, OSBPL3, OSBPL9, OSMR, PABPC1, PAK2, PALLD, PARP4, PCYOX1, PDE4DIP, PHF10, PLAAT4, PLK2,
PLS3, PPME1, PRDX1, PRKDC, PRRC2A, PRSS23, PTK7, PTP4A1, PTPN1, PTPN11, PTPRG, PTPRM, PTTG1IP, RBM39, RCN1, RHOBTB3, RPL10A, RPL11, RPL13A, RPL37A, RPL7, RPL7A, RPS11, RPS18, RPS4X,
RPS8, RRM1, SEC31A, SEPTIN6, SF3B1, SLC4A2, SMARCA1, SMC4, SPTAN1, SPTBN1, SREBF1, SRSF6, STMN1, SUMF2, TACSTD2, TEAD1, TFPI, TGFB2, TGM2, TGOLN2, THBS1, TIMP2, TIMP3, TNFSF10, TNPO1,
TNS3, TOP2A, TPP1, TPR, TRAM2, TRIM25, TRIM56, TRIO, TTC3, TUBB2A, TWSG1, TXNIP, TXNRD1, TYMS, UACA, UBA1, USP22, VIM, WDR6, XPO1, YIPF6, YWHAQ, ZBTB38, ZC3H11A, ZMIZ1
